Compound: alsterpaullone
Species: Homo sapiens
Database: DSigDB
Evidence: expression signature from Connectivity Map microarrays

Down in MCF7 cells (1469):
AASDHPPT, ABCF3, ABHD10, ABL1, ABRAXAS2, ABT1, ACAP2, ACBD3, ACTR5, ACVR1, ACVR1B, ADGRL2, ADNP, ADNP2, ADO, AFF1, AFG2B, AGFG1, AGGF1, AHI1, AHR, AKAP1, AKAP10, AKAP11, AKAP13,
AKAP9, AKIRIN1, ALKBH1, ALMS1, AMD1, AMIGO2, ANAPC10, ANGEL2, ANKHD1, ANKHD1-EIF4EBP3, ANKLE2, ANKRD12, ANKRD17, ANKRD26, ANKRD46, ANKRD49, AP5S1, APBB2, APC, APPBP2, AREL1, ARF6, ARFGEF1, ARHGAP11A, ARHGAP12,
ARHGAP19, ARHGAP29, ARHGAP32, ARHGAP5, ARHGEF11, ARHGEF5, ARHGEF7, ARID1A, ARID4A, ARID4B, ARID5B, ARIH1, ARL4A, ARMC1, ARMCX5, ARNT, ASB13, ASB7, ASF1A, ASNSD1, ASPM, ASTE1, ASXL1, ASXL2, ATAD2,
ATAD2B, ATF1, ATF2, ATF4, ATF7IP, ATG101, ATG14, ATG2B, ATMIN, ATP1B1, ATP2B1, ATP5MF-PTCD1, ATP6V0A2, ATP6V1B2, ATXN7, ATXN7L3B, AUNIP, AURKA, AVL9, AVPI1, B3GALNT1, B3GNT2, B4GALT4, B4GALT5, BACH1,
BAG5, BAMBI, BARD1, BATF, BAZ1A, BAZ1B, BAZ2B, BBS10, BCAR3, BCL6, BCL7B, BCOR, BET1, BICD2, BIK, BIN3, BLM, BLZF1, BMP4, BMPR1A, BNIP1, BNIP2, BOLA1, BORA, BPTF,
BRAP, BRCA1, BRCA2, BRD2, BRD3OS, BRD8, BRINP3, BRIP1, BRIX1, BRWD1, BTAF1, BTBD3, BTG1, BTN2A1, BUB1, BUB1B, BUB3, BYSL, C12orf43, C1GALT1, C1orf174, C1orf216, C2CD2, C2orf42, C6orf120,
C7orf25, C9orf40, CAAP1, CALHM2, CAMSAP1, CAMSAP2, CASD1, CASKIN2, CASP8, CASP8AP2, CBFA2T2, CBFA2T3, CBLB, CBLL1, CCDC59, CCNA2, CCNE1, CCNE2, CCNF, CCNG2, CCNJ, CCNL1, CCNT2, CCSER2, CD55,
CDC25A, CDC37L1, CDC40, CDC42EP2, CDC42EP4, CDC5L, CDC6, CDC7, CDCA4, CDCA8, CDK1, CDK12, CDK13, CDK17, CDK7, CDK8, CDKN2AIP, CDKN2C, CDR2, CDR2L, CDV3, CDYL, CEBPA, CEBPB, CEBPD,
CEBPG, CEBPZ, CENPA, CENPC, CENPE, CENPF, CENPI, CENPN, CEP170, CEP290, CEP350, CEP57, CEP63, CEP68, CEP76, CEP83, CFDP1, CGGBP1, CGRRF1, CHAF1A, CHD1, CHD8, CHIC2, CHORDC1, CHST15,
CHSY1, CHTOP, CIRSR, CITED2, CKAP2, CKS2, CLASP2, CLDN3, CLDN4, CLDND1, CLK1, CLK2, CLK4, CLN8, CLPX, CNOT2, CNOT4, CNOT8, COA7, COG2, COIL, COQ10B, COX20, CPSF7, CPTP,
CRBN, CREB1, CREBBP, CREBZF, CRK, CRKL, CRLF3, CROCCP2, CRTC3, CSNK2A1, CSRNP2, CSTF1, CSTF2T, CTCF, CTDSP1, CTDSP2, CUL1, CUL2, CUL3, CXCL12, CYBC1, CYREN, DBF4, DCAF15, DCLRE1A,
DCLRE1B, DCLRE1C, DCP1A, DCUN1D4, DDX17, DDX28, DDX31, DDX3X, DENND4C, DET1, DHX9, DIDO1, DIPK1A, DKK1, DLG1, DLG3, DLGAP4, DLX2, DNAAF2, DNAJA1, DNAJA2, DNAJB1, DNAJB12, DNAJB9, DNAJC16,
DNAJC24, DNMBP, DNMT3B, DOLK, DOLPP1, DOP1A, DPF2, DR1, DSTYK, DTL, DTWD1, DUSP1, DUSP11, DUSP4, DYNC1LI1, DYNC2I1, DYRK2, E2F5, E2F6, E2F8, E4F1, EBAG9, EDEM3, EDRF1, EED,
EEIG1, EFNA1, EFNA4, EFNB2, EGLN1, EIF1, EIF1B, EIF2AK3, EIF4A1, EIF4A2, EIF4ENIF1, EIF5, ELF1, ELF2, ELK3, ELK4, ELMO2, ENPP4, ENSA, ENTPD1-AS1, EOLA1, EOLA2, EP300, EPHA4, EPS15,
ERBIN, ERCC6L, ERI2, ESF1, ESPL1, ESRP2, ESS2, ETAA1, EXO1, EXOSC9, F2RL1, F8A1, F8A2, F8A3, FAAP24, FADD, FAM111A, FAM117A, FAM13B, FAM193A, FAM222B, FAM3C, FAM50B, FAM53C, FAM86B1,
FAM86B2, FAM86C1P, FAM86DP, FAM86FP, FANCF, FANCL, FAS, FASTKD2, FASTKD3, FASTKD5, FBXL12, FBXL14, FBXL5, FBXO11, FBXO28, FBXO34, FBXO5, FBXW11, FEM1B, FEN1, FIP1L1, FIRRM, FKBPL, FLAD1, FNBP1L,
FNBP4, FNDC3A, FOXD1, FOXK2, FOXN3, FOXO1, FOXO3, FOXO3B, FRAT1, FRAT2, FRYL, FUT9, FXR1, FZD2, FZD5, FZD7, GABPA, GABPB1, GAPVD1, GAR1, GATA2, GCC1, GCC2, GCLC, GEMIN2,
GEMIN4, GEMIN6, GFOD2, GGA3, GHR, GIGYF2, GIN1, GINS3, GLCE, GMNN, GNE, GNL3, GOLGA2, GOLGA4, GOLGA5, GOLGA8A, GOLGA8B, GOLGB1, GOLPH3, GOLPH3L, GOSR1, GPATCH1, GPATCH2, GPBP1L1, GPN2,
GPR37, GPRC5C, GTF2B, GTF2E1, GTF2H2B, GTF3C4, GUSBP3, GUSBP9, HAUS3, HBP1, HDHD3, HEATR6, HECA, HERC2P2, HERC2P9, HERPUD1, HEXIM1, HHEX, HILPDA, HINFP, HIVEP1, HJURP, HMG20A, HMGCR, HMGXB4,
HNRNPA1, HNRNPD, HOXA5, HOXC13, HOXC6, HPS5, HSF2, HSPA13, HSPA1A, HSPA1B, HSPA2, HSPA8, HSPBAP1, HSPE1-MOB4, ICE1, ID1, ID2, ID2B, ID3, IER5, IFNGR1, IFRD1, IGF1R, IMP3, INAVA,
ING1, ING2, ING3, INSIG2, INTS12, INTS13, INTS14, INTS15, INTS5, INTS6, INTS7, IPO7, IQCB1, IRF2, IRF9, IRS1, IRX5, ISG20L2, IST1, ITPRID2, ITSN2, IVNS1ABP, JADE1, JADE2, JADE3,
JAG2, JAK2, JMJD1C, JMJD6, JRK, JRKL, KANK1, KANSL2, KAT5, KAT6B, KAT7, KATNA1, KBTBD2, KBTBD4, KCNK1, KDM2A, KDM3A, KDM5A, KDM5B, KDM6A, KEAP1, KHNYN, KIAA0232, KIAA0586, KIF11,
KIF14, KIF15, KIF16B, KIF18A, KIF20B, KIF23, KIF2A, KIF2C, KIFBP, KIN, KLF4, KLHDC10, KLHL12, KLHL20, KLHL21, KLHL23, KLHL9, KMT5B, KNOP1, KRAS, KRCC1, KRIT1, LARP4, LARP4B, LCMT2,
LEMD3, LGR4, LHFPL2, LIN37, LIPT1, LMO4, LOC100272216, LOC100505991, LOC100506403, LOC100506639, LOC100653061, LOC100996724, LOC100996761, LOC101060181, LOC441155, LRCH3, LRIF1, LRRC1, LRRC8B, LRRC8D, LSG1, LTN1, LUC7L, LUC7L3, LYSET,
MACIR, MACO1, MAGEF1, MAGEH1, MAGI1, MAK16, MAML1, MAP1S, MAP2K4, MAP3K3, MAP3K4, MAP4K3, MAP4K5, MAP6D1, MAPK14, MAPK6, MAPKAPK5-AS1, MARCHF6, MARCHF7, MARK3, MAT2A, MAU2, MAVS, MAX, MBD4,
MBD5, MBIP, MBNL2, MCAT, MCL1, MCM10, MCM9, MDN1, MED1, MED13, MED17, MED21, MED22, MED23, MED4, MED6, MED7, MED8, MEF2A, MEGF9, MEIS1, MEPCE, METTL13, METTL18, METTL4,
MEX3C, MFAP1, MFAP3, MFAP3L, MGA, MGAT1, MGAT2, MIA3, MICALL1, MINPP1, MIOS, MIR1248, MIR1257, MIR4680, MIR943, MIS12, MIS18BP1, MKI67, MKRN2, MLH3, MLLT10, MLX, MOB4, MOCS3, MOGS,
MON1B, MORC3, MOSPD1, MOSPD2, MPHOSPH10, MPHOSPH8, MPHOSPH9, MPPED2, MRFAP1L1, MRGBP, MRM2, MRM3, MROH7, MROH7-TTC4, MRPL46, MRPS12, MRPS30, MRPS31, MRTFB, MSANTD2, MSH6, MSL1, MSL2, MSX2, MTERF1,
MTERF3, MTF1, MTF2, MTMR3, MTMR4, MTPAP, MTRF1, MTUS1, MYB, MYD88, MYLIP, MYNN, MYO10, N4BP1, N4BP2L2, NAA16, NAA38, NAMPT, NAP1L2, NAT1, NBPF1, NBPF10, NBPF11, NBPF12, NBPF14,
NBPF15, NBPF7P, NBPF8, NBPF9, NCAPH, NCBP3, NCK1, NCOA2, NCOA3, NCOA6, NCOR1, NDC80, NDEL1, NDUFAF4, NEK2, NELFA, NET1, NF1, NFATC1, NFE2L2, NFIL3, NFX1, NFYA, NFYB, NGDN,
NGLY1, NIF3L1, NIPBL, NKAPD1, NKRF, NKTR, NLK, NMT1, NOAZFP, NOC3L, NOL11, NOL3, NOL8, NOP16, NOP2, NOTCH2, NOTCH2NLA, NPAT, NPY1R, NR2C1, NR2F2, NRBF2, NRIP1, NSD1, NSMCE4A,
NSUN3, NT5C1B-RDH14, NUAK1, NUDT4, NUDT4B, NUFIP1, NUP153, NUP42, NUP50, NUP54, NUP62, NUP98, OBI1, OFD1, ORC2, ORC4, ORC5, ORC6, OSBPL11, OSGIN2, OSR2, OTUD4, OVOL2, OXLD1, OXR1,
OXSM, P2RY2, PAFAH1B1, PAIP1, PALS1, PANK2, PANK3, PANX1, PARP2, PATZ1, PAWR, PAXBP1, PAXIP1, PCBP2, PCGF1, PCIF1, PCNA, PCNX4, PDCD10, PDCD11, PDCD4, PDCD6, PDCL, PDE4DIP, PDGFA,
PDS5B, PELI1, PELO, PEX11A, PEX11B, PEX13, PEX14, PFKFB3, PGRMC2, PGS1, PHC2, PHF20, PHF21A, PHF3, PHIP, PHLDA1, PHLPP2, PHOSPHO2-KLHL23, PI4KB, PIAS1, PIAS4, PIGC, PIGH, PIK3C2B, PIK3C3,
PIK3CB, PIK3R1, PIK3R3, PIK3R4, PIKFYVE, PIP5K1A, PITPNB, PKN2, PLAA, PLAGL2, PLAUR, PLEKHA5, PLEKHF2, PLK2, PLK4, PLPP1, PMS1, PNISR, PNMA1, PNN, PNRC1, PNRC2, POGK, POGZ, POLD3,
POLE2, POLI, POLQ, POLR1C, POLR1E, POLR3B, POLR3C, POLR3F, POM121, POM121C, POP1, POP7, PPCDC, PPFIA1, PPM1B, PPP1CC, PPP1R10, PPP1R12A, PPP1R13B, PPP1R3D, PPP1R8, PPP2R2D, PPP4R3A, PPRC1, PPWD1,
PRDM2, PRDM4, PRP4K, PRPF3, PRPF38B, PRPF39, PRR15L, PRR3, PRRC2C, PRRG1, PRUNE1, PSEN1, PSMA2, PSMC6, PSME4, PSRC1, PTBP2, PTCD1, PTPMT1, PTPN1, PTPN2, PTPN3, PTPN4, PTRH2, PUDP,
PUM1, PUM2, PURA, QRICH1, QRSL1, QTRT2, RAB11FIP2, RAB14, RAB20, RAB22A, RAB28, RAB5A, RAB9A, RABGAP1, RABGGTB, RABIF, RAD1, RAD17, RAD50, RAD54B, RAE1, RALGAPA1, RALGAPB, RANBP10, RANBP2,
RANBP3, RANBP6, RANBP9, RAP2B, RAPGEF2, RASA1, RBBP6, RBM12, RBM12B, RBM15, RBM22, RBM23, RBM25, RBM34, RBM38, RBM39, RBM4, RBM48, RBM4B, RBM5, RBM7, RBPJ, RCHY1, RCL1, RCOR1,
RDH14, RELA, RESF1, REST, REV1, REXO4, RFC1, RFC4, RFWD3, RGPD3, RGPD4, RGPD5, RGPD6, RGPD8, RHOB, RHOBTB1, RHOT1, RIC8B, RIF1, RIOK2, RIOX1, RIOX2, RIPK2, RIT1, RLF,
RLIG1, RMC1, RMI1, RMND5A, RND3, RNF103, RNF111, RNF114, RNF121, RNF138, RNF139, RNF14, RNF146, RNF220, RNF24, RNF31, RNF34, RNF38, RNF41, RNF6, RNF8, RNFT1, RNMT, RPAP3, RPL37A,
RPP14, RPP25, RPP38, RPRD2, RPUSD2, RRAS2, RREB1, RRN3, RRN3P1, RRN3P2, RRP1B, RRP8, RRS1, RSBN1, RSF1, RSRC2, RSRP1, RUBCN, RUNX1, RWDD2A, RXRA, RYBP, S100PBP, SACM1L, SACS,
SAP130, SAP30, SAP30L, SART3, SAV1, SAXO6, SCAF8, SCO2, SCYL3, SDHAF1, SEC22A, SEC23IP, SEC24B, SEC62, SEL1L, SEL1L2, SEMA4C, SENP2, SENP5, SENP6, SERTAD2, SETD2, SETDB1, SETMAR, SETX,
SFMBT1, SFSWAP, SGK1, SGMS1, SHB, SHOC2, SIAH1, SINHCAF, SIRT1, SLBP, SLC11A2, SLC19A2, SLC20A1, SLC25A12, SLC25A14, SLC25A32, SLC25A38, SLC30A5, SLC33A1, SLC35A5, SLC35F6, SLC38A2, SLC4A1AP, SLC5A3, SLC61A1,
SLF2, SLK, SMAD1, SMAD4, SMARCAL1, SMC3, SMC4, SMCHD1, SMG8, SMIM8, SMNDC1, SMURF1, SMURF2, SNAPC1, SNHG17, SNN, SNORA4, SNORA48, SNORA63, SNORA67, SNORA81, SNORD10, SNORD14C, SNORD14D, SNORD19B,
SNORD2, SNORD45A, SNORD45B, SNORD45C, SNRK, SNRNP35, SNW1, SNX11, SNX16, SNX24, SOCS2, SON, SOS1, SOS2, SOX13, SOX4, SP3, SPAST, SPATA2L, SPATA7, SPDL1, SPDYE2, SPIN2A, SPIN2B, SPRED2,
SPTLC2, SQLE, SREK1, SRP19, SRPK2, SRRD, SRSF10, SRSF3, SRSF7, SS18L1, SSH1, ST3GAL1, STAM, STC2, STIL, STK17A, STK38L, STRADA, STRN3, STX18, STX3, STX6, STXBP3, SUCO, SUOX,
SUPT20H, SUV39H1, SWAP70, SYNCRIP, SYNJ1, SYNRG, TACC2, TAF1A, TAF4, TAF5, TAF5L, TAF7, TAF9, TANC2, TANK, TASOR, TBC1D12, TBC1D30, TBC1D31, TBC1D3P1-DHX40P1, TBCCD1, TBK1, TBL1XR1, TBP, TBPL1,
TBX2, TCF7L2, TDG, TDP2, TECPR2, TEFM, TENT4A, TENT5A, TEX10, TEX30, TFAP2A, TFAP2C, TFB2M, TFIP11, TGDS, TGFBR2, TGFBRAP1, TGIF1, TGIF2, TGS1, THAP1, THAP10, THAP11, THAP7, THAP9-AS1,
THBS1, THEM6, THUMPD1, TIA1, TIAL1, TIGAR, TIMM8A, TIMM9, TIPIN, TLE1, TLE3, TLE4, TLK1, TLK2, TM2D3, TMA16, TMEM131L, TMEM177, TMEM184C, TMEM185B, TMEM186, TMEM243, TMEM267, TMEM39A, TMEM51,
TMEM70, TMF1, TMOD1, TMPO, TMPRSS2, TNFRSF10B, TNFRSF12A, TNFRSF1A, TNKS2, TOB2, TOGARAM1, TOPBP1, TOPORS, TOR1A, TOR1AIP1, TP53BP2, TPR, TPTE, TRA2A, TRA2B, TRAF3IP2, TRAF5, TRAM2, TRAPPC10, TRIB1,
TRIM13, TRIM16, TRIM23, TRIM24, TRIM27, TRIM32, TRIM33, TRIP11, TRMO, TRMT11, TRMT1L, TROAP, TSC1, TSC22D1, TSC22D2, TSEN2, TSLIG2, TSPYL4, TSPYL5, TSSK2, TSTD2, TTC17, TTC4, TTF1, TTI1,
TTI2, TTK, TTLL4, TTLL5, TUBD1, TUBGCP3, TUFT1, TULP3, TUT7, TVP23B, TXLNA, TXNL4B, TYW2, UBAP1, UBC, UBE2B, UBE2G1, UBE2O, UBE3A, UBIAD1, UBL4A, UBN1, UBQLN2, UBR2, UBR5,
UBXN7, UFL1, UGCG, UIMC1, UMPS, UNC50, UNKL, URB2, USP1, USP10, USP12, USP24, USP25, USP32P2, USP46, USP6, USP6NL, UST, UTP14C, UTP25, UVRAG, VANGL1, VAV3, VCPKMT, VDR,
VEGFA, VEZF1, VGLL4, VPS37B, VPS4B, VPS54, VPS72, VRK3, WAPL, WBP11, WBP1L, WBP4, WDFY3, WDR26, WDR43, WDR44, WDR47, WDR5B, WDR82, WEE1, WIPF2, WIPI1, WSB1, WWP1, YARS2,
YEATS4, YIPF5, YJU2, YLPM1, YTHDC1, YTHDF3, YY1AP1, ZBED1, ZBED5, ZBED8, ZBTB1, ZBTB10, ZBTB11, ZBTB24, ZBTB35, ZBTB40, ZBTB5, ZC2HC1A, ZC3H11A, ZC3H13, ZC3H14, ZC3H4, ZCCHC10, ZCCHC14, ZCCHC2,
ZCCHC8, ZDHHC17, ZDHHC18, ZFAND5, ZFP36L2, ZFP64, ZFTA, ZFYVE16, ZGPAT, ZIC1, ZKSCAN5, ZMYM1, ZMYM2, ZMYND8, ZNF107, ZNF133, ZNF14, ZNF140, ZNF142, ZNF146, ZNF148, ZNF165, ZNF180, ZNF184, ZNF189,
ZNF195, ZNF200, ZNF207, ZNF217, ZNF22, ZNF23, ZNF232, ZNF239, ZNF24, ZNF248, ZNF26, ZNF267, ZNF273, ZNF274, ZNF277, ZNF281, ZNF282, ZNF292, ZNF3, ZNF302, ZNF318, ZNF322, ZNF394, ZNF410, ZNF430,
ZNF44, ZNF443, ZNF468, ZNF473, ZNF518A, ZNF576, ZNF586, ZNF668, ZNF672, ZNF7, ZNF75D, ZNF764, ZNF768, ZNF84, ZNHIT6, ZSCAN16, ZSCAN32, ZSCAN9, ZZZ3

Up in MCF7 cells (256):
ABCC3, ABCF2, ABCG5, ACTA2, ACTC1, ADAM23, ADGRA2, AEN, AKAP8, ALDH1A3, ALDOC, ALLC, ALS2CL, AMPD1, APOE, APP, AQP3, ARHGDIA, ARIH2, ARMCX4, ARSB, ASCC2, BBS1, BCKDHB, BHLHE40,
BTBD18, BTG2, C2CD2L, CA12, CAPN2, CCDC88C, CCN3, CCN5, CDKN1A, CEACAM6, CECR7, CGA, CHPF, CLTB, COL18A1, COL21A1, COL5A1, COQ6, COTL1, COX5B, CSNK1A1, CTNND2, CTTN, CYP1A1, CYP1B1,
DDX49, DGAT1, DIDO1, DNAJB6, DOK5, DST, DUSP8, DYRK1A, EFHD1, EGR1, ELL2, ELOB, EPS8L2, FARP1, FDXR, FGF18, FN1, FOSL1, FOXO4, FPGS, FUBP1, GAA, GAMT, GCDH, GCM1,
GDF15, GK, GM2A, GMDS, GOLM1, GPR137, GPR157, GSTT1, GTPBP4, GUSBP15, GUSBP3, GUSBP9, H1-2, H2AC11, H2AC12, H2AC13, H2AC14, H2AC15, H2AC16, H2AC17, H2AC4, H2AC8, H2AJ, H3C1, H3C10,
H3C11, H3C12, H3C2, H3C3, H3C4, H3C6, H3C7, H3C8, HCFC1R1, HCLS1, HLA-DMB, HP, HYAL3, HYMAI, IDH3G, IDI2-AS1, IDS, IGSF1, ISG20, KATNIP, KIAA0408, KLF6, KPNA6, L1CAM, LAMB4,
LAT2, LETM1, LILRA2, LOC100507577, LOC100652930, LOC157562, LONP2, LOXL2, LPIN1, LPP, LRP1, LRRC17, LRRC32, MACROD1, MANBA, MAP4, MAP4K1, MAPK11, MAPRE2, MBOAT7, MDM2, MGLL, MIA, MIA-RAB4B, MIA2,
MIEF1, MIR1204, MIR22, MIR22HG, MMP24OS, MRC2, MSMB, MXRA7, N4BP2L1, NEK9, NHLH2, NMB, NOP14-AS1, NPEPL1, NPFF, NPM3, NR2E3, NRGN, NUCB1, OGFOD2, OLFML3, OTUB1, PABPN1, PAQR6, PCDHGB5,
PCYT2, PLCB3, PLXNB2, PPP4R3A, PRAF2, PRKAB1, PRKCA, PRLH, PVT1, PYGM, RAB11B, RAB4B, RAB5C, RARA, RBM3, RFPL1S, RFPL3S, RPL31, RPS28, RPS6KA4, RSL1D1, S100A2, S100A4, SAMSN1, SCAND2P,
SCG5, SEPT5-GP1BB, SEZ6L2, SFPQ, SHFL, SIGLEC7, SLC25A22, SLC25A23, SLC30A1, SLC38A12, SMA4, SMIM7, SNHG3, SNORA73A, SPACA9, SPAG8, SPATS2L, SPOCK2, SRGAP3, STAP2, STC2, STK16, STX16-NPEPL1, STXBP2, SYNGR1,
TAF10, TARDBP, TARP, TIPARP, TLE5, TMEM144, TNPO2, TPPP, TRAPPC6A, TUBA4A, TXN2, UBE2I, UCN, UGT1A1, UGT1A10, UGT1A4, UGT1A6, UGT1A8, UGT1A9, UNC13B, USP36, VPREB3, VPS13D, WDR13, YBX2,
ZBTB7A, ZMAT3, ZNF185, ZNF219, ZNF287, ZNF580

Down in PC3 cells (1153):
AAR2 ABHD6 ABI3BP ABL1 ABRAXAS2 ABT1 ACBD3 ACTR5 ACVR1B ACVR2A ADAMTS1 ADM ADNP ADNP2 ADO ADRB2 AFG2B AHR AKAP1 AKAP10 AKAP13 AKAP9 ALAS1 ALKBH1 AMD1
AMIGO2 ANAPC10 ANGEL2 ANKHD1 ANKHD1-EIF4EBP3 ANKRD46 ANKRD49 APC APPBP2 ARF6 ARFGEF1 ARHGAP12 ARHGAP32 ARHGAP5 ARHGEF3 ARHGEF7 ARID4A ARID4B ARID5B ARIH1 ARL4A ARL4C ARMC7 ARMCX5 ARNT
ASAP2 ASF1A ASNSD1 ASPM ASTE1 ASXL1 ASXL2 ATAD2B ATF4 ATF7IP ATG101 ATG14 ATP5MF-PTCD1 ATP6V0A2 ATXN7L3B AUNIP AURKA AVPI1 B3GNT2 B4GALT5 BACH1 BAG2 BAMBI BAZ1A BAZ2B
BCL6 BCL7B BCOR BLM BNIP1 BOLA1 BORA BPTF BRAP BRD2 BRD8 BRF2 BTAF1 BTBD3 BTG1 BTN2A1 BYSL C10orf88 C12orf43 C1GALT1 C1orf116 C1orf216 C21orf91 C2orf42 C3orf52
C7orf25 CAMSAP1 CAMSAP2 CAPN7 CAPRIN2 CARD10 CASD1 CASP3 CASP7 CASP8 CASP8AP2 CBFA2T2 CBLB CBR3 CCDC51 CCDC59 CCN2 CCNA2 CCNE2 CCNF CCNG2 CCNJ CCNL1 CCNT2 CCSER2
CD58 CDC23 CDC25A CDC37L1 CDC40 CDC42EP3 CDC42EP4 CDC5L CDC7 CDCA4 CDCA8 CDK13 CDK17 CDK7 CDK8 CDKN2AIP CDR2 CDV3 CDYL CEBPB CEBPD CEBPG CEBPZ CENPA CENPC
CENPF CEP135 CEP152 CEP350 CEP72 CEP76 CEP83 CEP85 CFDP1 CFLAR CGGBP1 CGRRF1 CHAF1A CHD1 CHD8 CHIC2 CHST10 CHST15 CHST3 CHSY1 CITED2 CKAP2 CLCF1 CLDN4 CLDND1
CLK2 CLK4 CLP1 CLPX CNOT2 CNOT4 COA7 COG2 COIL COQ10B COX10 COX20 CPSF7 CPTP CRBN CREB1 CREBBP CREBZF CRKL CROCCP2 CRTC3 CRYBG3 CSNK1D CSPP1 CSRNP2
CSTF1 CSTF2T CTCF CUL1 CUTC CYREN CYTH1 CYTH2 DAAM1 DAB2 DBF4 DCLRE1B DCP1A DCUN1D4 DDIT3 DDIT4 DDX10 DDX18 DDX3X DET1 DFFB DGKD DIDO1 DIPK1A DKK1
DLG5 DNAAF2 DNAJB1 DNAJB12 DNAJB9 DNAJC16 DNMBP DOLK DPF2 DSTYK DTL DUSP1 DUSP11 DUSP3 DUSP5 DUSP7 DYNC1LI1 DYNC2I1 DYRK2 E2F5 E2F6 E2F8 E4F1 EBAG9 EDRF1
EED EFNA1 EFNA4 EFNB2 EIF2AK3 EIF4A1 EIF4A2 EIF4ENIF1 EIF5 ELF1 ELF2 ELMO2 EMSY EP300 EPOR EPS15 ERCC6 ERCC6L ESF1 ESPL1 ESRP2 ESS2 ETAA1 ETS2 EXO1
EXOC7 EXOG EXPH5 FADD FAM117A FAM13A FAM193A FAM53C FASTKD2 FASTKD5 FBXL14 FBXL5 FBXO28 FBXO34 FBXO38 FEM1B FEM1C FERMT2 FERRY3 FICD FIP1L1 FKBPL FLRT3 FOXD1 FOXJ2
FRAT2 FST FUT4 FZD2 FZD4 FZD5 FZD7 FZD8 GABPB1 GALNT3 GARRE1 GBX2 GCC2 GCLC GEM GEMIN2 GEMIN4 GEMIN6 GGA3 GIGYF2 GIN1 GINS3 GIT2 GJB3 GMNN
GNE GNL3 GOLPH3 GOLPH3L GOSR1 GPATCH1 GPN2 GPR37 GPR87 GPRC5A GPRC5C GRAMD2B GRHL2 GSPT2 GTF2B GTF2E1 GTPBP2 GUSBP3 GUSBP9 HARS2 HAS2 HAUS3 HBEGF HBP1 HCFC2
HEATR6 HECA HERPUD1 HEXIM1 HEY1 HILPDA HINFP HIRA HIVEP2 HJURP HMG20A HMGCR HMGXB4 HMOX1 HNRNPA1 HNRNPDL HOXC6 HRH1 HSF2 HSPA1A HSPA1B HSPA2 HSPBAP1 HSPE1-MOB4 ID1
ID2 ID2B ID3 IER3 IER5 IFIT5 IFNGR1 IFRD1 IL15 IMP3 INAVA ING2 ING3 INHBA INPP1 INTS12 INTS15 INTS5 INTS6 INTS7 IQCB1 ISCA1 ISG20L2 IST1 ITGB1BP1
ITSN2 IVNS1ABP JADE1 JADE2 JAG1 JAK2 JARID2 JMJD1C JMJD4 JMJD6 JRK JRKL JUND KANK1 KANSL2 KAT6A KAT6B KAT7 KATNA1 KBTBD2 KCNN4 KCTD2 KCTD7 KDM2A KDM3A
KDM4A KDM4B KDM5B KDM6A KEAP1 KHNYN KIAA0485 KIF15 KIF16B KIF18A KIF20B KIF2A KIFC1 KIN KIZ KLF11 KLF4 KLF5 KLHDC10 KLHL18 KLHL20 KLHL21 KLHL23 KLHL9 KMT5B
KRCC1 KRI1 KRIT1 LARP4B LARP6 LCMT2 LEMD3 LGR4 LHFPL2 LIPT1 LMNB1 LOC100272216 LOC100505991 LOC100506403 LOC100506639 LOC100653061 LOC100996724 LOC100996761 LOC101060521 LPAR2 LPAR6 LRCH3 LRIF1 LRIG2 LRRC1
LRRC37A3 LRRC8B LRRC8E LUZP1 MACIR MAD2L1BP MAFF MAGEF1 MAGI1 MAK16 MALT1 MAML1 MAP1S MAP2K4 MAP3K4 MAP3K9 MAP4K3 MAPK14 MAPK6 MAPKAPK5-AS1 MARCHF7 MARK3 MAU2 MAVS MAX
MBD4 MCL1 MCM10 MED17 MED23 MED6 MED7 MED8 MEF2A MEIS2 MEPCE METTL13 METTL4 MFAP1 MGA MGAT2 MIOS MIR1248 MIR1257 MIR943 MIS12 MKRN2 MLH3 MLX MOB4
MORC3 MPHOSPH10 MPHOSPH9 MRM3 MROH7 MROH7-TTC4 MRPL46 MRPS30 MRPS31 MRTFB MSH6 MSL1 MSL2 MSX1 MTCL1 MTERF1 MTERF3 MTF2 MTMR3 MTPAP MYNN MYO10 N4BP1 N4BP2L2 NAA16
NACC2 NAT1 NAT9 NAV2 NBPF1 NBPF10 NBPF11 NBPF12 NBPF14 NBPF15 NBPF7P NBPF8 NBPF9 NCAPH NCBP3 NCK1 NCOA1 NCOA3 NCOA6 NDC80 NDEL1 NDST2 NDUFAF4 NECAP1 NEDD9
NEIL3 NEK2 NELFA NFATC3 NFE2L2 NFIL3 NFKBIE NFYA NFYB NGDN NGLY1 NIF3L1 NIPBL NKAPD1 NKRF NMT1 NOAZFP NOC3L NOL11 NOL8 NOP16 NOTCH2NLA NPAT NR3C1 NR3C2
NRBF2 NRF1 NSUN3 NT5C1B-RDH14 NUAK1 NUDT4 NUDT4B NUP153 NUP42 NUP50 NUP98 OFD1 ORC2 ORC5 OSBP OSBPL11 OTUD4 OXSM P2RY2 PAFAH1B1 PAIP1 PALB2 PALMD PAPOLG PARP2
PATZ1 PAX6 PAXBP1 PAXIP1 PCDH9 PCDHA1 PCDHA10 PCDHA11 PCDHA12 PCDHA13 PCDHA2 PCDHA3 PCDHA4 PCDHA5 PCDHA6 PCDHA7 PCDHA8 PCDHA9 PCDHAC1 PCDHAC2 PCGF1 PCNX1 PCNX4 PCTP PDCD10
PDE4DIP PDGFA PDHX PDP1 PELI1 PELO PER2 PEX11A PEX11B PEX12 PEX14 PFKFB3 PGS1 PHACTR4 PHF3 PHIP PHLDA1 PHLPP1 PHLPP2 PHOSPHO2-KLHL23 PIAS1 PIAS4 PIGA PIGC PIK3R3
PIKFYVE PIP5K1A PITPNB PKN2 PLCL2 PLCXD1 PLEKHA5 PLEKHF2 PLEKHG3 PLK2 PLK4 PLPP3 PMM2 PMP22 PMS1 PNN PNRC1 PNRC2 POGK POGZ POLD3 POLR1C POLR3B POLR3C POLR3E
POLR3F POM121 POM121C POP1 POP7 POU2F1 PPAN PPAN-P2RY11 PPAT PPFIA1 PPFIBP1 PPM1B PPM1D PPP1R10 PPP1R12A PPP1R13B PPP1R3D PPP1R8 PPP2R1B PPP4R3A PPRC1 PPWD1 PRDM10 PRDM2 PRDM4
PRKAB1 PRP4K PRPF3 PRRC1 PRRG1 PRUNE1 PSMA2 PSME4 PSRC1 PTCD1 PTGER4 PTHLH PTPN3 PTRH2 PTX3 PUDP PUM1 PUM2 PURA PXDC1 QRICH1 QRSL1 QTRT2 RAB11FIP2 RAB20
RAB23 RAB9A RABGEF1 RABGGTB RABIF RAD1 RAD17 RAD54B RALGAPA1 RANBP6 RAP2B RAPGEF2 RBBP6 RBM22 RBM23 RBM25 RBM38 RBM39 RBM4B RBM5 RBM7 RCE1 RCHY1 RCL1 RCOR1
RCOR3 RDH14 RESF1 REV1 REV3L RFC4 RGL1 RGPD3 RGPD4 RGPD5 RGPD6 RGPD8 RGS2 RHOBTB1 RIC8B RIF1 RIN2 RIOK2 RIOX1 RIPK1 RIPK2 RLF RMC1 RMI1 RND3
RNF103 RNF111 RNF113A RNF138 RNF139 RNF146 RNF220 RNF34 RNF38 RNF6 RNF8 RNMT RPL10 RPL37A RPP38 RPRD2 RPUSD2 RRS1 RSBN1 RSF1 RSRC2 RSRP1 RUBCN RUFY2 RUFY3
RUNX1 RUNX1-IT1 RYBP S100PBP SAC3D1 SAP130 SART3 SASH1 SAV1 SAXO6 SCAF8 SCO2 SCYL3 SDHAF1 SEC22A SEL1L2 SEMA4C SERTAD2 SETD2 SETD4 SETDB1 SETMAR SETX SGK1 SH3TC2
SHB SHLD2 SHOC2 SIAH1 SIK1 SIK3 SIM2 SINHCAF SIPA1L1 SIRT1 SIX2 SLC19A2 SLC25A12 SLC25A32 SLC25A37 SLC25A38 SLC35F6 SLC38A2 SLC5A3 SLC61A1 SLC67A2 SLK SLTM SMAD1 SMAD4
SMAD6 SMC3 SMG8 SMG9 SMURF2 SNN SNORA4 SNORA48 SNORA63 SNORA67 SNORA70 SNORA81 SNORD10 SNORD19B SNORD2 SNORD45A SNORD45B SNORD45C SNRK SNRNP35 SNW1 SNX11 SNX4 SOCS2 SOCS5
SON SOS1 SOS2 SP3 SPATA2L SPATA7 SPDL1 SPDYE2 SPECC1L SPRED2 SPRY1 SPRY2 SRP19 SRSF7 SS18L1 SSH1 STAM STARD13 STIL STK17A STRN3 STX12 STX18 STX3 SUOX
SUPT20H SUSD6 SUV39H1 SWAP70 SYBU SYNJ1 SYNRG TACC2 TAF11 TAF1A TAF4 TAF5 TAF5L TAF7 TAF9 TBC1D12 TBC1D31 TBC1D8 TBCCD1 TBK1 TBPL1 TDG TECPR2 TEFM TENT4A
TENT5A TERF2 TEX10 TEX30 TFAP2A TFAP2C TFIP11 TGDS TGIF2 TGS1 THAP11 THUMPD1 THUMPD2 TIMM22 TIPIN TLE1 TLE3 TLK1 TLK2 TMEM131L TMEM177 TMEM186 TMEM223 TMEM243 TMEM39A
TMEM51 TMEM70 TMOD1 TNFAIP8 TNFRSF10B TNFRSF12A TNFRSF1A TNK1 TNKS2 TOB1 TOE1 TOGARAM1 TOP3A TOPORS TP53BP2 TPBG TPST1 TRAF3IP2 TRAM2 TRAPPC10 TRAPPC2 TRIM13 TRIM16 TRIM24 TRIM26
TRIM27 TRIM32 TRIM33 TRIM38 TRIM68 TRIP11 TROAP TSC1 TSC22D1 TSPYL5 TSSK2 TSTD2 TTC17 TTC23 TTC4 TTF1 TTI2 TTK TTLL4 TTLL5 TUBGCP3 TUFT1 TUT4 TWIST1 TYW2
U2SURP UBAP1 UBE2G1 UBE2O UBIAD1 UBL4A UBN1 UIMC1 UMPS URB2 URGCP USP1 UTP14C UTP25 UVRAG VANGL1 VCPKMT VDR VEGFC VIPAS39 VPS37B VPS37C VPS72 WAPL WBP1L
WBP4 WDCP WDR26 WDR43 WDR44 WDR47 WDR5B WDR74 WIPF2 WSB1 WT1 XBP1 XKR8 XPC XYLT2 YARS2 YEATS2 YEATS4 YLPM1 YTHDF3 YY1AP1 ZBED5 ZBED8 ZBTB1 ZBTB10
ZBTB18 ZBTB24 ZBTB35 ZBTB40 ZBTB44 ZBTB5 ZC2HC1A ZC3H14 ZC3H4 ZCCHC10 ZCCHC14 ZCCHC2 ZCCHC24 ZCCHC8 ZDHHC18 ZFAND5 ZFHX4 ZFP36L2 ZFP64 ZFTA ZFTRAF1 ZFYVE26 ZKSCAN4 ZKSCAN5 ZMIZ1
ZMYM1 ZMYM2 ZMYND8 ZNF107 ZNF133 ZNF14 ZNF142 ZNF146 ZNF148 ZNF16 ZNF165 ZNF184 ZNF189 ZNF200 ZNF202 ZNF212 ZNF22 ZNF227 ZNF23 ZNF232 ZNF239 ZNF248 ZNF26 ZNF266 ZNF273
ZNF274 ZNF282 ZNF302 ZNF318 ZNF322 ZNF329 ZNF354A ZNF365 ZNF394 ZNF410 ZNF443 ZNF45 ZNF468 ZNF473 ZNF557 ZNF586 ZNF652 ZNF654 ZNF672 ZNF692 ZNF696 ZNF7 ZNF804A ZNF85 ZNHIT6
ZSCAN16 ZSCAN9 ZZZ3

Up in PC3 cells (87):
- ABCA4 (ATP binding cassette subfamily A member 4)
- ABCC3 (ATP binding cassette subfamily C member 3)
- ABCF2 (ATP binding cassette subfamily F member 2)
- ACTC1 (actin alpha cardiac muscle 1)
- AK2 (adenylate kinase 2)
- APOLD1 (apolipoprotein L domain containing 1)
- ASPH (aspartate beta-hydroxylase)
- BCCIP (BRCA2 and CDKN1A interacting protein)
- BCL2L1 (BCL2 like 1)
- BTBD18 (BTB domain containing 18)
- CCDC85B (coiled-coil domain containing 85B)
- CCN3 (cellular communication network factor 3)
- CELF1 (CUGBP Elav-like family member 1)
- COL21A1 (collagen type XXI alpha 1 chain)
- CTC-338M12.4 (uncharacterized LOC101928649)
- DCBLD2 (discoidin, CUB and LCCL domain containing 2)
- DIDO1 (death inducer-obliterator 1)
- ERVK3-2 (endogenous retrovirus group K3 member 2)
- FARP1 (FERM, ARH/RhoGEF and pleckstrin domain protein 1)
- FBXW10B (F-box and WD repeat domain containing 10B)
- FER1L4 (fer-1 like family member 4 (pseudogene))
- FHL1 (four and a half LIM domains 1)
- GCAT (glycine C-acetyltransferase)
- GCM1 (GCM transcription factor 1)
- GNAL (G protein subunit alpha L)
- GNAQ (G protein subunit alpha q)
- GTPBP4 (GTP binding protein 4)
- GUCA1B (guanylate cyclase activator 1B)
- H2AC4 (H2A clustered histone 4)
- H2AC8 (H2A clustered histone 8)
- HBS1L (HBS1 like translational GTPase)
- HMGA2 (high mobility group AT-hook 2)
- HOXA10 (homeobox A10)
- HOXA10-HOXA9 (HOXA10-HOXA9 readthrough)
- HOXA11 (homeobox A11)
- HOXA9 (homeobox A9)
- HOXB2 (homeobox B2)
- HSDL2 (hydroxysteroid dehydrogenase like 2)
- IDI2-AS1 (IDI2 antisense RNA 1)
- IFNA1 (interferon alpha 1)
- IFNA13 (interferon alpha 13)
- IFNA2 (interferon alpha 2)
- IGFBP3 (insulin like growth factor binding protein 3)
- IGKV1OR-2 (immunoglobulin kappa variable 1/OR-2 (pseudogene))
- IGKV1OR10-1 (immunoglobulin kappa variable 1/OR10-1 (pseudogene))
- IGKV1OR2-118 (immunoglobulin kappa variable 1/OR2-118 (pseudogene))
- IL13RA2 (interleukin 13 receptor subunit alpha 2)
- IL1R2 (interleukin 1 receptor type 2)
- JMJD6 (jumonji domain containing 6, arginine demethylase and lysine hydroxylase)
- KCNAB1 (potassium voltage-gated channel subfamily A regulatory beta subunit 1)
- KCNMA1 (potassium calcium-activated channel subfamily M alpha 1)
- KLF6 (KLF transcription factor 6)
- LINC01963 (long independently transcribed non-coding RNA 1963)
- LOC100129518
- LOC100996756 (uncharacterized LOC100996756)
- LOC157562
- MACROH2A1 (macroH2A.1 histone)
- MIA (MIA SH3 domain containing)
- MIA-RAB4B (MIA-RAB4B readthrough (NMD candidate))
- MIR196B (microRNA 196b)
- NGDN (neuroguidin)
- NR2E3 (nuclear receptor subfamily 2 group E member 3)
- PABPN1 (poly(A) binding protein nuclear 1)
- PRDM2 (PR/SET domain 2)
- PRLH (prolactin releasing hormone)
- RAB4B (RAB4B, member RAS oncogene family)
- RFPL3S (RFPL3 antisense)
- RPL31 (ribosomal protein L31)
- SCG5 (secretogranin V)
- SELPLG (selectin P ligand)
- SERPINB3 (serpin family B member 3)
- SFPQ (splicing factor proline and glutamine rich)
- SLX1A (structure-specific endonuclease subunit SLX1A)
- SLX1B (structure-specific endonuclease subunit SLX1B)
- SOD2 (superoxide dismutase 2)
- SPATS2L (spermatogenesis associated serine rich 2 like)
- SRP19 (signal recognition particle 19)
- SUN1 (Sad1 and UNC84 domain containing 1)
- TARDBP (TAR DNA binding protein)
- TIPARP (TCDD inducible poly(ADP-ribose) polymerase)
- TNFAIP3 (TNF alpha induced protein 3)
- TRIOBP (TRIO and F-actin binding protein)
- UBE2I (ubiquitin conjugating enzyme E2 I)
- ZFP36L1 (ZFP36 like 1 zinc finger CCCH-type)
- ZNF211 (zinc finger protein 211)
- ZNF580 (zinc finger protein 580)
- ZRSR2P1 (ZRSR2 pseudogene 1)
